Organism: Homo sapiens
Source: Enrichr library LINCS L1000 Chem Pert
Set type: genes differentially expressed after treatment with a drug or compound
Resource: https://clue.io/

Up-regulated or higher (134):
- GGCX (gamma-glutamyl carboxylase)
- MEST (mesoderm specific transcript)
- RGS9 (regulator of G protein signaling 9)
- ERG (ETS transcription factor ERG)
- IGFALS (insulin like growth factor binding protein acid labile subunit)
- ETAA1 (ETAA1 activator of ATR kinase)
- JMJD7 (jumonji domain containing 7)
- KLHL27 (kelch like family member 27)
- JUN (Jun proto-oncogene, AP-1 transcription factor subunit)
- SOS2 (SOS Ras/Rho guanine nucleotide exchange factor 2)
- PRDM5 (PR/SET domain 5)
- ICE1 (interactor of little elongation complex ELL subunit 1)
- NTRK2 (neurotrophic receptor tyrosine kinase 2)
- MSX1 (msh homeobox 1)
- KLRK1 (killer cell lectin like receptor K1)
- SYNRG (synergin gamma)
- LAMP2 (lysosome associated membrane protein 2)
- NOX4 (NADPH oxidase 4)
- KARS1 (lysyl-tRNA synthetase 1)
- GM2A (ganglioside GM2 activator)
- AP3B1 (adaptor related protein complex 3 subunit beta 1)
- TGFB1 (transforming growth factor beta 1)
- CNOT7 (CCR4-NOT transcription complex subunit 7)
- RTN3 (reticulon 3)
- INHBE (inhibin subunit beta E)
- NR3C2 (nuclear receptor subfamily 3 group C member 2)
- PPIA (peptidylprolyl isomerase A)
- MTCL1 (microtubule crosslinking factor 1)
- ITGA4 (integrin subunit alpha 4)
- KRT31 (keratin 31)
- ALDH1A3 (aldehyde dehydrogenase 1 family member A3)
- SHTN1 (shootin 1)
- NPHS1 (NPHS1 adhesion molecule, nephrin)
- DECR2 (2,4-dienoyl-CoA reductase 2)
- ANAPC5 (anaphase promoting complex subunit 5)
- IL22RA1 (interleukin 22 receptor subunit alpha 1)
- GYG2 (glycogenin 2)
- DICER1 (dicer 1, ribonuclease III)
- KCNH4 (potassium voltage-gated channel subfamily H member 4)
- WFDC8 (WAP four-disulfide core domain 8)
- COCH (cochlin)
- IFNW1 (interferon omega 1)
- LRRC41 (leucine rich repeat containing 41)
- MPP3 (MAGUK p55 scaffold protein 3)
- IFT81 (intraflagellar transport 81)
- IER3IP1 (immediate early response 3 interacting protein 1)
- CLCNKB (chloride voltage-gated channel Kb)
- RRAGA (Ras related GTP binding A)
- CYP1A2 (cytochrome P450 family 1 subfamily A member 2)
- ELK3 (ETS transcription factor ELK3)
- EPOR (erythropoietin receptor)
- NRP1 (neuropilin 1)
- SEC63 (SEC63 protein translocation regulator)
- PDLIM4 (PDZ and LIM domain 4)
- PDPK1 (3-phosphoinositide dependent protein kinase 1)
- ATXN2L (ataxin 2 like)
- ALPK1 (alpha kinase 1)
- PRPF18 (pre-mRNA processing factor 18)
- ITIH4 (inter-alpha-trypsin inhibitor heavy chain 4)
- TAF1D (TATA-box binding protein associated factor, RNA polymerase I subunit D)
- ADCY9 (adenylate cyclase 9)
- ARHGAP19 (Rho GTPase activating protein 19)
- KIF17 (kinesin family member 17)
- LAPTM5 (lysosomal protein transmembrane 5)
- HUS1 (HUS1 checkpoint clamp component)
- DMWD (DM1 locus, WD repeat containing)
- HUNK (hormonally up-regulated Neu-associated kinase)
- KIF22 (kinesin family member 22)
- TCF12 (transcription factor 12)
- PPP1R7 (protein phosphatase 1 regulatory subunit 7)
- ASAP2 (ArfGAP with SH3 domain, ankyrin repeat and PH domain 2)
- PRDM9 (PR/SET domain 9)
- IPPK (inositol-pentakisphosphate 2-kinase)
- PSG3 (pregnancy specific beta-1-glycoprotein 3)
- TAPBPL (TAP binding protein like)
- OPTN (optineurin)
- HNRNPA3 (heterogeneous nuclear ribonucleoprotein A3)
- BRCA2 (BRCA2 DNA repair associated)
- APOOL (apolipoprotein O like)
- NRXN2 (neurexin 2)
- TM6SF1 (transmembrane 6 superfamily member 1)
- RIF1 (replication timing regulatory factor 1)
- NPRL3 (NPR3 like, GATOR1 complex subunit)
- TM9SF1 (transmembrane 9 superfamily member 1)
- KPNA3 (karyopherin subunit alpha 3)
- CAND1 (cullin associated and neddylation dissociated 1)
- COX7C (cytochrome c oxidase subunit 7C)
- IL12A (interleukin 12A)
- ITCH (itchy E3 ubiquitin protein ligase)
- ABCE1 (ATP binding cassette subfamily E member 1)
- ULK2 (unc-51 like autophagy activating kinase 2)
- PIGF (phosphatidylinositol glycan anchor biosynthesis class F)
- ATOSB (atos homolog B)
- KRT19P2 (keratin 19 pseudogene 2)
- PMS2P1 (PMS1 homolog 2, mismatch repair system component pseudogene 1)
- NEU2 (neuraminidase 2)
- CPSF7 (cleavage and polyadenylation specific factor 7)
- EPS15 (epidermal growth factor receptor pathway substrate 15)
- AGER (advanced glycosylation end-product specific receptor)
- ACOX1 (acyl-CoA oxidase 1)
- ACSBG1 (acyl-CoA synthetase bubblegum family member 1)
- DEFB1 (defensin beta 1)
- PAX8 (paired box 8)
- LSM5 (LSM5 homolog, U6 small nuclear RNA and mRNA degradation associated)
- PPFIBP2 (PPFIB scaffold protein 2)
- IGHM (immunoglobulin heavy constant mu)
- CCND2 (cyclin D2)
- ARHGAP22 (Rho GTPase activating protein 22)
- GNG5 (G protein subunit gamma 5)
- CBLB (Cbl proto-oncogene B)
- NR3C1 (nuclear receptor subfamily 3 group C member 1)
- KDM4A (lysine demethylase 4A)
- APOA1 (apolipoprotein A1)
- LOC100507619
- ANGPT2 (angiopoietin 2)
- NPHS2 (NPHS2 stomatin family member, podocin)
- ARHGAP28 (Rho GTPase activating protein 28)
- WSB1 (WD repeat and SOCS box containing 1)
- SCYL3 (SCY1 like pseudokinase 3)
- POU3F2 (POU class 3 homeobox 2)
- TM4SF1 (transmembrane 4 L six family member 1)
- CCR1 (C-C motif chemokine receptor 1)
- DPT (dermatopontin)
- FGFR3 (fibroblast growth factor receptor 3)
- DTX2 (deltex E3 ubiquitin ligase 2)
- DPYSL4 (dihydropyrimidinase like 4)
- PATJ (PATJ crumbs cell polarity complex component)
- OR10J1 (olfactory receptor family 10 subfamily J member 1)
- CFLAR (CASP8 and FADD like apoptosis regulator)
- KAZALD1 (Kazal type serine peptidase inhibitor domain 1)
- CAPN10 (calpain 10)
- MEAK7 (MTOR associated protein MEAK7)
- B4GALT5 (beta-1,4-galactosyltransferase 5)
- KLK13 (kallikrein related peptidase 13)

Down-regulated or lower (149):
AAK1 ABCA5 ACTC1 ACTG1 ADAMTS12 AHNAK AKAP10 AKT3 ALDH18A1 ALOX12 AMZ2 ANGPTL2 ANKRD36BP2 ANKRD55 ANXA11 AP3S2 APBB2 APEH APOC2 APPBP2 AQP1 ARHGAP25 ARHGAP28 ARL1 ARPP19
ATP2B2 B3GALT1 B3GALT4 BAD BLOC1S1 BNC2 C10orf95 CA12 CACNB1 CADM4 CAV1 CAV2 CBFB CBR3 CCHCR1 CCL18 CCL5 CCND3 CCT8L2 CD33 CDC5L CELF2 CELF3 CENPC CENPE
CEP83 CHD9 CHI3L1 CHIC2 CHMP6 CIB2 CLPTM1 CMPK1 CNIH1 CNTLN COL8A1 COL9A2 CPNE3 CPSF1 CRB1 CREBL2 CROCC CRY1 CRYZ CRYZL1 CSN3 CTSD CYLD CYP2C9 DCAF8
DDIT4 DDX17 DENND1A DHRS2 DICER1 DMAC2L DNAJC1 DNAJC4 DRAM1 DSCC1 DSG2 EED EHD1 EIF4E2 EMC7 EML3 EPO ERBB3 ESRRA FGF20 GGTLC2 GLUD2 GNA11 GRIN2C HAND2
HAS1 HEG1 HFE HIKESHI HOXD10 HROB HSPH1 HTATSF1 HTR3B ICAM3 IGHM IKBKE INPP1 IQGAP1 KIT KLHL21 MISP NGRN NNT NUSAP1 PARP1 PHGDH PHKB PLSCR3 PLXNA1
PLXND1 PSIP1 PSMC6 PSMD2 PTPRK RAI14 RETREG2 RFPL2 RPL18 RPL39L SCARB1 SIKE1 SLC22A1 SLC25A14 SLC3A2 SMNDC1 SOX11 SQOR SSTR3 STAT3 TCERG1 TWF2 VAV3 ZNF586

Set: CPC006 SW948 6H-BRD-K49371609-0.09
